# Methylthiouracil_NCI-H661

Organism: Homo sapiens
Source: Harmonizome dataset Tahoe Therapeutics Tahoe 100M Perturbation Atlas
Set type: drug perturbation
Association: gene-drug perturbation associations by differential expression of gene following drug perturbation
Measurement: gene expression by RNA-seq

Methylthiouracil perturbation in NCI-H661 cell line (Tahoe Therapeutics)

Increased expression (100):
- PABPC1 (poly(A) binding protein cytoplasmic 1)
- HSP90AB1 (heat shock protein 90 alpha family class B member 1)
- HDAC9 (histone deacetylase 9)
- ZNF292 (zinc finger protein 292)
- COL5A2 (collagen type V alpha 2 chain)
- PEG10 (paternally expressed 10)
- PTMA (prothymosin alpha)
- COL11A1 (collagen type XI alpha 1 chain)
- ZFAND3 (zinc finger AN1-type containing 3)
- PDGFC (platelet derived growth factor C)
- ZEB2 (zinc finger E-box binding homeobox 2)
- HNRNPA2B1 (heterogeneous nuclear ribonucleoprotein A2/B1)
- CXADR (CXADR cell adhesion molecule)
- PGAP1 (post-GPI attachment to proteins inositol deacylase 1)
- ANKRD33B (ankyrin repeat domain 33B)
- CALR (calreticulin)
- THBS1 (thrombospondin 1)
- POTEF (POTE ankyrin domain family member F)
- TSC22D2 (TSC22 domain family member 2)
- PHIP (PHIP subunit of CUL4-Ring ligase complex)
- PPP1R12A (protein phosphatase 1 regulatory subunit 12A)
- SEMA3A (semaphorin 3A)
- EEF1A1 (eukaryotic translation elongation factor 1 alpha 1)
- ADAM9 (ADAM metallopeptidase domain 9)
- NPM1 (nucleophosmin 1)
- FBXO11 (F-box protein 11)
- MKI67 (marker of proliferation Ki-67)
- YWHAE (tyrosine 3-monooxygenase/tryptophan 5-monooxygenase activation protein epsilon)
- HSPA5 (heat shock protein family A (Hsp70) member 5)
- TRIO (trio Rho guanine nucleotide exchange factor)
- HNRNPU (heterogeneous nuclear ribonucleoprotein U)
- ITGAV (integrin subunit alpha V)
- HSP90B1 (heat shock protein 90 beta family member 1)
- FNDC3B (fibronectin type III domain containing 3B)
- HSPD1 (heat shock protein family D (Hsp60) member 1)
- ITGB1 (integrin subunit beta 1)
- KDM3A (lysine demethylase 3A)
- JMJD1C (jumonji domain containing 1C)
- DST (dystonin)
- ZNF217 (zinc finger protein 217)
- ENAH (ENAH actin regulator)
- ADGRL2 (adhesion G protein-coupled receptor L2)
- RBM39 (RNA binding motif protein 39)
- ACSL3 (acyl-CoA synthetase long chain family member 3)
- VIM (vimentin)
- TRPS1 (transcriptional repressor GATA binding 1)
- EEF2 (eukaryotic translation elongation factor 2)
- APP (amyloid beta precursor protein)
- HNRNPA1 (heterogeneous nuclear ribonucleoprotein A1)
- UBR5 (ubiquitin protein ligase E3 component n-recognin 5)
- SRP54 (signal recognition particle 54)
- ACTG1 (actin gamma 1)
- YES1 (YES proto-oncogene 1, Src family tyrosine kinase)
- RDX (radixin)
- OSBPL9 (oxysterol binding protein like 9)
- MYO10 (myosin X)
- EMP1 (epithelial membrane protein 1)
- MRPS30 (mitochondrial ribosomal protein S30)
- QKI (QKI, KH domain containing RNA binding)
- SUPT5H (SPT5 homolog, DSIF elongation factor subunit)
- PDS5B (PDS5 cohesin associated factor B)
- TAF1D (TATA-box binding protein associated factor, RNA polymerase I subunit D)
- PRKDC (protein kinase, DNA-activated, catalytic subunit)
- RERE (arginine-glutamic acid dipeptide repeats)
- NFAT5 (nuclear factor of activated T cells 5)
- RAPGEF2 (Rap guanine nucleotide exchange factor 2)
- SHROOM3 (shroom family member 3)
- SFRP4 (secreted frizzled related protein 4)
- MKLN1 (muskelin 1)
- KMT2E (lysine methyltransferase 2E (inactive))
- POLR2A (RNA polymerase II subunit A)
- ATP5F1B (ATP synthase F1 subunit beta)
- DYRK1A (dual specificity tyrosine phosphorylation regulated kinase 1A)
- MB21D2 (Mab-21 domain containing 2)
- TARS1 (threonyl-tRNA synthetase 1)
- NCKAP1 (NCK associated protein 1)
- RASAL2 (RAS protein activator like 2)
- CSDE1 (cold shock domain containing E1)
- OSBPL8 (oxysterol binding protein like 8)
- RLF (RLF zinc finger)
- FIP1L1 (factor interacting with PAPOLA and CPSF1)
- USP25 (ubiquitin specific peptidase 25)
- HS3ST5 (heparan sulfate-glucosamine 3-sulfotransferase 5)
- FAM171B (family with sequence similarity 171 member B)
- NIPBL (NIPBL cohesin loading factor)
- SF3B1 (splicing factor 3b subunit 1)
- SMG1 (SMG1 nonsense mediated mRNA decay associated PI3K related kinase)
- ANXA1 (annexin A1)
- PLPP1 (phospholipid phosphatase 1)
- RBM20 (RNA binding motif protein 20)
- MYH9 (myosin heavy chain 9)
- CCN2 (cellular communication network factor 2)
- SPAG9 (sperm associated antigen 9)
- CDH6 (cadherin 6)
- SLC38A2 (solute carrier family 38 member 2)
- GPC4 (glypican 4)
- BMPR2 (bone morphogenetic protein receptor type 2)
- KIF5B (kinesin family member 5B)
- TENM3 (teneurin transmembrane protein 3)
- HSPA9 (heat shock protein family A (Hsp70) member 9)

Decreased expression (100):
- IMMP2L (inner mitochondrial membrane peptidase subunit 2)
- GAPDH (glyceraldehyde-3-phosphate dehydrogenase)
- NEBL (nebulette)
- MRPS6 (mitochondrial ribosomal protein S6)
- PCDH7 (protocadherin 7)
- FN1 (fibronectin 1)
- RPS13 (ribosomal protein S13)
- RPL31 (ribosomal protein L31)
- CSMD3 (CUB and Sushi multiple domains 3)
- NPAS3 (neuronal PAS domain protein 3)
- ASPH (aspartate beta-hydroxylase)
- PSD3 (pleckstrin and Sec7 domain containing 3)
- NDRG1 (N-myc downstream regulated 1)
- FTL (ferritin light chain)
- EFNA5 (ephrin A5)
- GBE1 (1,4-alpha-glucan branching enzyme 1)
- GPRC5A (G protein-coupled receptor class C group 5 member A)
- ATXN1 (ataxin 1)
- SLC44A5 (solute carrier family 44 member 5)
- SIPA1L3 (signal induced proliferation associated 1 like 3)
- ABR (ABR activator of RhoGEF and GTPase)
- IGF2BP3 (insulin like growth factor 2 mRNA binding protein 3)
- MBD5 (methyl-CpG binding domain protein 5)
- CRISPLD1 (cysteine rich secretory protein LCCL domain containing 1)
- CXCL8 (C-X-C motif chemokine ligand 8)
- RUNX1 (RUNX family transcription factor 1)
- CD55 (CD55 molecule (Cromer blood group))
- BIRC6 (baculoviral IAP repeat containing 6)
- RPLP1 (ribosomal protein lateral stalk subunit P1)
- PDE10A (phosphodiesterase 10A)
- CTNNA2 (catenin alpha 2)
- EGLN3 (egl-9 family hypoxia inducible factor 3)
- GUK1 (guanylate kinase 1)
- ANO6 (anoctamin 6)
- LRRTM4 (leucine rich repeat transmembrane neuronal 4)
- CNNM2 (cyclin and CBS domain divalent metal cation transport mediator 2)
- ZNF638 (zinc finger protein 638)
- RPS25 (ribosomal protein S25)
- DDX1 (DEAD-box helicase 1)
- BPTF (bromodomain PHD finger transcription factor)
- XIAP (X-linked inhibitor of apoptosis)
- WDR45B (WD repeat domain 45B)
- ATP9A (ATPase phospholipid transporting 9A)
- NEDD4L (NEDD4 like E3 ubiquitin protein ligase)
- NDE1 (nudE neurodevelopment protein 1)
- RAB6A (RAB6A, member RAS oncogene family)
- RASSF8 (Ras association domain family member 8)
- DCAF7 (DDB1 and CUL4 associated factor 7)
- DLGAP3 (DLG associated protein 3)
- TRAPPC10 (trafficking protein particle complex subunit 10)
- BBX (BBX high mobility group box domain containing)
- TP53 (tumor protein p53)
- FST (follistatin)
- SPOP (speckle type BTB/POZ protein)
- SPTSSA (serine palmitoyltransferase small subunit A)
- ATRN (attractin)
- NPAS2 (neuronal PAS domain protein 2)
- FBXO27 (F-box protein 27)
- IBTK (inhibitor of Bruton tyrosine kinase)
- MMAB (metabolism of cobalamin associated B)
- MARK4 (microtubule affinity regulating kinase 4)
- AKT3 (AKT serine/threonine kinase 3)
- UBE2V2 (ubiquitin conjugating enzyme E2 V2)
- CRK (CRK proto-oncogene, adaptor protein)
- CUX1 (cut like homeobox 1)
- SERPINE1 (serpin family E member 1)
- LPGAT1 (lysophosphatidylglycerol acyltransferase 1)
- TM4SF1 (transmembrane 4 L six family member 1)
- NTNG2 (netrin G2)
- S100A9 (S100 calcium binding protein A9)
- UMAD1 (UBAP1-MVB12-associated (UMA) domain containing 1)
- JAKMIP2 (janus kinase and microtubule interacting protein 2)
- LIMCH1 (LIM and calponin homology domains 1)
- RPS28 (ribosomal protein S28)
- PCSK7 (proprotein convertase subtilisin/kexin type 7)
- PDXDC1 (pyridoxal dependent decarboxylase domain containing 1)
- RNF149 (ring finger protein 149)
- STAU1 (staufen double-stranded RNA binding protein 1)
- ZMAT2 (zinc finger matrin-type 2)
- OBSCN (obscurin, cytoskeletal calmodulin and titin-interacting RhoGEF)
- CDH11 (cadherin 11)
- ZBTB20 (zinc finger and BTB domain containing 20)
- E2F3 (E2F transcription factor 3)
- IER3 (immediate early response 3)
- HPCAL1 (hippocalcin like 1)
- PLCB1 (phospholipase C beta 1)
- FHIP1A (FHF complex subunit HOOK interacting protein 1A)
- ST3GAL2 (ST3 beta-galactoside alpha-2,3-sialyltransferase 2)
- C2orf42 (chromosome 2 open reading frame 42)
- FBXO34 (F-box protein 34)
- SAR1B (secretion associated Ras related GTPase 1B)
- RPS19 (ribosomal protein S19)
- NUDT4 (nudix hydrolase 4)
- LRCH1 (leucine rich repeats and calponin homology domain containing 1)
- NUCKS1 (nuclear casein kinase and cyclin dependent kinase substrate 1)
- SEC22A (SEC22 homolog A, vesicle trafficking protein)
- ARHGEF4 (Rho guanine nucleotide exchange factor 4)
- ZBTB44 (zinc finger and BTB domain containing 44)
- TUBA1A (tubulin alpha 1a)
- ATP5MJ (ATP synthase membrane subunit j)
